# BAIAP3

Organism: Homo sapiens
Source: Harmonizome dataset CM4AI KOLF21J CRISPRi Gene Perturbation Atlas
Set type: gene perturbation
Association: gene-gene perturbation associations by differential expression of gene A following perturbation of gene B
Measurement: gene expression by RNA-seq

BAI1-associated protein 3. This p53-target gene encodes a brain-specific angiogenesis inhibitor. The protein is a seven-span transmembrane protein and a member of the secretin receptor family. It interacts with the cytoplasmic region of brain-specific angiogenesis inhibitor 1. This protein also contains two C2 domains, which are often found in proteins involved in signal transduction or membrane trafficking. Its expression pattern and similarity to other proteins suggest that it may be involved in synaptic functions. Several transcript variants encoding different isoforms have been found for this gene. [provided by RefSeq, Nov 2010] (NCBI Entrez Gene Database, 8938)

Increased expression (273):
TMIE, ZNF662, NDST4, PGBDF, TM4SF20, AZGP1, LRRC14B, SH2D6, GSTM5, GJB1, DSG3, PAX3, CRB1, TMEM176B, RSPH6A, GGT5, MTNR1B, FOXD1, LIPJ, PRKAG3, P2RY8, LRRD1, SLC26A9, SIGLECL1, SERPINA11,
BSND, BMP8B, CD300LB, OIT3, SLC22A7, SPAG6, SLC10A5, FGF7, WFDC13, NFE2, CD33, PITX2, WNK4, IRX4, SPACA3, LGALS2, LGALS4, ADAD2, TRPV6, NOTUM, PTGER1, TTLL8, F2, HES3, PNOC,
C1GALT1C1L, DIO3, CAPS, ASCL1, LOC124901872, H3-5, VSIR, GIPC3, DDC, KY, CLDN14, CLDN16, PNLIPRP2, MYH4, MGAT4D, TCERG1L, ANGPTL8, ASDURF, TMEM271, SPMAP2L, CIMAP1A, DDX59-AS1, CIMAP1B, GREP1, C20orf204,
CLEC20A, H2BW1, GARIN1A, MPIG6B, DIPK1C, ELOVL3, STMN4, PIWIL1, AWAT2, OR1N2, TMCO2, ANXA10, LIX1, CLIP4, WNT11, CCR6, TNFRSF1B, NXPE4, CCR3, CCR4, PTCHD3, ASB5, FCMR, GATA5, SDR16C5,
MROH5, CCDC42, LTB, FOXD4L1, IL1RN, C6, C7, NXPE1, ZXDA, DES, OR9Q1, CLEC7A, MYF6, CCL27, TMEM132D, KCNK4, ZC3H11D, CLIC5, TBPL2, KCNC2, ALOX15B, PTGDR, B4GALNT1, SLC17A8, AGR3,
PTPN22, TSPAN32, IL9R, PRR35, ZNF831, TTC16, CCDC27, SERPINB11, TRIM55, BTNL2, SPATA31A1, HUS1B, GOLGA6B, GOLGA6C, CD53, RAD51AP2, POF1B, RPA4, CPA4, DHH, VWA7, ALOXE3, SLC13A2, RGSL1, CEBPE,
CLDN34, PAGE4, PAQR6, GREM1, GCGR, GSC2, CASQ2, NYX, MYADML2, CETP, LAMP5, TMPRSS13, PRAP1, TMPRSS12, PTCRA, CLEC1A, SEL1L2, FITM1, IL32, NLRP9, NLRP5, RETN, CRHBP, NUTM2A, SERPINB5,
LRRC31, CA5A, OR51I2, LHX2, GRIN2C, MEIOB, TNIP2, KCNC4, CD37, FKBP6, C1orf53, LARP1B, IQCC, KCNMB3, WDR76, ADAM23, F7, GDPGP1, HSD17B8, SCARA5, DNAAF8, FBXL22, ACP7, FAM186A, ZNF283,
CEBPG, TNIP1, ZNF14, BRD7, FDXR, PYGB, GHR, TULP2, PDZD7, COL4A5, STS, NCAM2, DR1, TP53INP1, GABPA, FMNL3, KDM5B, PAMR1, RELCH, SHMT2, SLC25A36, ZNF333, MRPL54, CCN3, DAGLB,
SMKR1, STK3, NCAPD3, PPEF1, EPB41L1, RHBG, GTPBP2, ADGRL4, FAM209A, QTRT1, FMC1, SLC5A10, IGIP, NAAA, MED20, THOC3, WNK3, RAP2A, ATP8B2, LONRF1, WIPF2, TTLL4, BCL9L, LGALS3, TMEM18,
NUP62CL, DNAL4, ARGLU1, USP36, TBC1D22A, RBM4B, NDRG3, ZNF772, IL17RC, MARCHF2, KCNC3, ZNF638, ULK3, SETBP1, WASHC3, NOL10, FAM219B, ERC2, TBC1D13, SLC17A5, LHX6, SNRPD1, PSPN

Decreased expression (123):
SLC22A9 ZNF287 APBB1IP PKDREJ IL18R1 SLC5A2 RFX8 ZNF491 ASB12 C10orf90 FLI1 C19orf38 TRIM73 ADAM20 TRPV3 CD34 SOST LBHD1 IZUMO1 SLC9A2 TMEM238L ZAN DMBX1 LDLRAD2 FCGR2A
EXOC1L SLC17A6 ITGB7 ANPEP CARD14 BCL2L10 ARRDC2 RPL22L1 CDH12 CYB5R2 DISP2 RGPD6 GSTM2 RAB3IL1 SERPINB4 ADAP2 SLC29A4 PPARG PRDX1 STAM MASP2 FAM194C RPGRIP1 KIF20B RPRML
SHISA6 TM9SF1 USB1 TGFBRAP1 CFAP44 P4HA1 RPS5 AKAP19 AKT1S1 PDE4C NPC1 LSM1 RBM20 LHX1 DUSP11 SERPINB9 SLC30A8 URB1 PRB3 MYH7B CLCN1 CATSPER4 BRD2 MIMS1 NIPSNAP2
SAMD14 SMOC2 PLAC8 PCDHA5 RNF112 C2CD2L ILDR2 DKK2 NEIL3 PSMD14 ZNF101 ANO7 NKD2 IL6ST-DT INVS TYW2 PBDC1 LHCGR CAPN2 ZNF207 PIGQ SELENOW MED1 KLC1 SOCS6
STYXL1 NPRL2 RYBP FBXO21 ZNF644 CNBP KHSRP FJX1 CLPTM1 NDST2 ZNF322 MRPS18C TMEM240 STARD9 NME2 PPFIBP2 ERN1 UBTD1 SFT2D1 SH3BP5L BACE1 AGPAT5 BUB1
